Gene list: EEF1B2
Species: Homo sapiens
Database: Harmonizome dataset CM4AI KOLF21J CRISPRi Gene Perturbation Atlas
Description: eukaryotic translation elongation factor 1 beta 2. This gene encodes a translation elongation factor. The protein is a guanine nucleotide exchange factor involved in the transfer of aminoacylated tRNAs to the ribosome. Alternative splicing results in three transcript variants which differ only in the 5' UTR. [provided by RefSeq, Jul 2008] (NCBI Entrez Gene Database, 1933)
Set type: gene perturbation
Association: gene-gene perturbation associations by differential expression of gene A following perturbation of gene B
Measurement: gene expression by RNA-seq

Increased expression (215):
ZNF17, PCDHB6, TM4SF1, SSTR1, NCF1, KRT27, TM4SF20, MYBPC1, KCNJ8, SULT1A4, CELA3B, PGAM4, BTN1A1, PDE6A, ASB15, SLC6A4, SLC6A3, FAM167A, AKR7L, VWA5B2, SLC26A4, HEATR9, LILRB3, SIGLEC1, ACTL7A,
KHDC3L, FABP12, CLEC5A, DRGX, OC90, LGR5, SETSIP, BFSP2, OR1L8, CACNG1, F7, ASB12, NFAM1, SCNN1G, ADH1B, CIITA, TNFSF10, PBOV1, NRROS, NOTUM, TRPC5OS, ARMH2, IQCF1, TTK, KCND3,
OR7D2, CNTN6, SMCP, GPR83, STARD6, BLNK, ST6GALNAC1, MCHR2, SAPCD1, DNAAF6, H2BW2, PLAAT2, CCN6, PLAAT4, GUCY1A1, GBP3, ZNF726, OR10H1, MPPED1, VCX3A, OR7C1, VIT, CCIN, COX7A1, GRXCR1,
TAS2R39, HNF4A, COL19A1, SIX6, OR51B5, ANXA10, CATSPER1, CDKN2C, CDSN, FOXI2, NPFF, PIWIL3, PRRT4, TBX4, RNF113B, SCRT2, AGTR1, CERKL, CH25H, SOWAHA, MRLN, AQP6, OR9A4, CRYBB2, TRADD,
C11orf16, MYF5, IL17REL, PCDHGB4, CARD6, CARD9, ZNF679, FRS3, BMX, MORC1, MBOAT4, ZNF366, SLC11A1, CLEC4G, FAM209A, SCNN1B, CTSS, EFCC1, TSPAN19, SERPINB7, GAS2L2, C10orf105, LY6G6C, NT5DC4, ZC3H12D,
ITGB3, CAGE1, FOXE3, COX7B2, AEBP2, PPP1R14D, KIAA1210, KLK6, PTPN22, OR52N5, GALNT15, MMP13, OR6J1, STOML3, TRIM7, FGF7, SMCO3, SCIN, CHRDL2, MNX1, SOST, AMPD1, ACADM, STAP1, GALR2,
RNF133, HIC1, RHBDF1, SLC22A9, BMP3, HES2, CYP4A22, DUOXA1, CYTIP, PIANP, KLF4, FXYD3, TLR3, CAMK1G, ZNF749, SERF1B, PUS7, TBL3, STK33, TAF8, PRR16, RHOF, ENO1, CHCT1, ORC3,
PSMF1, PIGC, PLEKHG5, GALK2, IL17RB, ACTR8, DYRK1B, INPP5B, SEZ6, GXYLT1, IMP4, TMEM165, DNAJC24, ELAVL2, ASIC2, DDB1, KIAA0319, ZNF383, ACTR3B, DENND1B, DUSP18, NSMCE3, SCMH1, ECHDC1, MEF2D,
FLOT1, CPPED1, PMS1, COLGALT1, MYCBP, SPTBN5, ELL3, PDE4C, NXNL2, CLINT1, RASSF1, ALG1L2, EGFL7, NAE1, SEC22B

Decreased expression (118):
EEF1B2, HES7, TOR4A, ALK, XPNPEP2, NDUFS1, ZDHHC17, NFIL3, TM6SF2, CNTNAP4, GABRA4, FCRL5, NPY, CHRNB2, DPYSL4, LGALS2, DAAM2, ADAMTSL5, HAS3, SPRR2F, FEZ2, PCDHA4, CLDN14, RAG2, CES4A,
FAM241B, HJV, POU2AF3, SMIM43, H3-7, PNLIPRP1, TMEM40, TUBA4B, CYP2F1, IDO2, SYT15B, OSCP1, CNTFR, C9, RAI14, WBP1L, DYNLT5, NLRP3, VILL, AGBL3, NACA2, ACTR3C, TEX19, RBM20, EMILIN1,
EPG5, SLC24A1, CKLF, C17orf78, FOSB, KLHL21, CXCR4, THTPA, MAP3K19, OR51I2, TSKU, FZD1, TTC7A, EMID1, TPH2, MROH1, SLC8A1, TARDBP, EPHX4, ARHGEF9, CDH9, THSD4, TOMM34, FBXO9, GET4,
ABHD17B, ALDH18A1, CHRNE, GPBP1L1, HSDL1, RWDD2A, ATP1B1, MOSPD2, ADCY5, ZFP90, LYSMD1, TGFB1I1, CES2, CENPM, SLC9B1, LRRC4C, ZNF582, EIF2AK4, ZNF713, PIERCE2, KIF9, NAAA, ARID3A, KPNA1, CENPF,
ZHX3, ADAMTS7, RBM38, SCN1B, FZD7, DAB2, AVL9, OLFML2A, CALM2, PLEKHO1, SGK1, ZXDC, DGKQ, TERF1, ZHX1, TMEM63C, FBXO22, ZNF235
